Gene list: Equilin
Species: Homo sapiens
Database: Enrichr library LINCS L1000 Chem Pert Consensus Sigs
Set type: genes differentially expressed after treatment with a drug or compound
Resource: https://maayanlab.cloud/sigcom-lincs/#/Download

Up-regulated or higher (245):
HGH1, SLC37A4, PSRC1, CDC45, LUM, EEF1A2, CA2, HNRNPAB, PCCB, FASN, GREB1, CHD9, AGT, PLXNC1, MAGEA6, LAMP5, MYBL1, WFS1, EML4, LIG1, PHLDA2, NES, MCM10, HEPH, ARMC1,
SLC25A37, TYROBP, PODXL, DHRS11, CPE, RUNX1, PLOD2, THAP12, MRPS30, EIF5, EXOSC2, LOX, IER3, SDC2, PAXBP1, SLC25A32, CCNA2, ID2, PMP22, AGAP1, RUFY3, ATAD2, MSL2, HS2ST1, BOP1,
CTNND2, NCAPD3, FPGS, PCP4, DNAJA3, LYZ, USP9Y, HES1, GPAA1, AURKB, SPC25, LMNB1, PITX1, KIF14, EXOSC4, OIP5, DMD, ETS1, PI4KA, NOLC1, NARS2, NDUFAB1, CHAC1, UCHL5, MID1IP1,
POLG2, SERPINA3, MKI67, ZBTB18, RBM26, ABCB6, KCNK3, GINS1, E2F8, ACSL5, SRSF6, POLE2, SDF2L1, FZD3, BRIP1, AGPAT5, STC1, LRP8, URB2, EIF4G1, TSEN2, UBE2S, TSR1, GOLGA8A, GPI,
DHRS2, CCNE2, HEY1, MYBL2, KCNS3, NCAPH, PDZRN3, MSX1, TSC22D2, EDRF1, GTSE1, SCML1, TRIM28, CHD7, OLFM4, SATB2, CCNF, PRDX2, MRPL12, TFF1, ASCL1, PNO1, MAPK6, SORD, RBM38,
WSB1, SLC39A4, POP5, ISL1, RHOBTB3, PLCXD1, DHCR7, ATP5F1D, PLK1, LGR4, RCL1, PDE3B, REG3A, HDHD5, HHEX, ACTN1, SCARB1, PFKL, CCDC86, TFF3, RNPS1, CHKA, SLC39A14, SCG2, CDC25A,
TMEM259, RSBN1, ALG8, GNAS, MIS18A, CELF1, AHCYL1, FBXO5, IMP3, ALDH7A1, TNC, RBP1, DKC1, USP13, RRS1, SMAD1, POSTN, DDX3Y, DDX21, SLC24A3, KIF23, MAN2A1, COL15A1, PRKDC, AUNIP,
NETO2, PTPRE, AKAP17A, RANBP1, HYOU1, ANP32E, PFAS, MAMLD1, PNN, SRM, CDCA4, RPS4Y1, INSR, KHDRBS3, LSM5, MRTO4, BST2, PCSK1, PRKCB, TMSB15A, RPL10, GYG1, PSMD6, DUT, CALD1,
EIF1AY, SNRPA, OLFM1, NPY1R, ACTG2, FUBP1, MRPS2, FLNA, TMEM164, P4HB, ABHD3, ALOX5, RPIA, GCDH, TGFB1, TUBGCP3, SLC26A2, TENT5A, CD58, GABPB1, INSIG1, KCTD14, UCP2, CDH2, PURA,
PTP4A3, CDC6, HNMT, POP1, TCERG1, USP22, GINS2, TFRC, RAD54B, EDEM3, TMEM158, CD200, DACT1, MYC, NCAM1, CANX, DEFA5, PLAT, SRSF1, KDM5D

Down-regulated or lower (243):
ABCA8, ABCC1, ABHD4, ABLIM1, ACAT1, ACOT9, ACSF2, ADAMTS1, ADD3, ADIRF, AGR2, AHNAK2, AKR1B10, AKR1C1, AKR1C2, AKR1C3, ALCAM, ALDH1A1, ALDH2, ALDH3A1, ALDH3B1, ANXA1, ANXA4, APOD, AQP3,
ARHGAP29, ATF3, BAMBI, BDH2, BHLHE41, BIRC3, BLNK, BPGM, BTG2, C1R, C1S, CASP10, CASP4, CCDC28A, CCL19, CCN1, CD151, CD52, CD9, CDH1, CDKN1A, CEBPD, CEP57, CLCA2, CLDN4,
CLEC3B, CLU, COL17A1, COL6A3, COL9A2, COLEC12, COMP, COPZ2, CP, CREBL2, CRYAB, CSGALNACT1, CTSB, CTSD, CTSK, CYBRD1, CYTIP, DAZAP2, DCN, DEPP1, DEPTOR, DIPK1A, DKK3, DNAJB2, DRC9,
DSG3, DUSP1, DYNLRB1, EFNA1, ELF3, EMP1, EMX2, EPS8L2, ERBB2, ETHE1, EVI2A, FBLN1, FBLN2, FBN2, FEZ1, FN1, FNTA, FOSB, FOXO4, FSTL1, FTH1, FXYD2, GABARAPL1, GADD45A, GAS6,
GPNMB, GPR137B, GPRC5A, GPX1, GRAMD1C, GRN, GSTP1, HGSNAT, HMOX1, HOPX, HSPB1, HTRA1, ICAM2, IFITM1, IFITM2, IGFBP4, IGFBP6, IRF6, ITGB4, ITGBL1, JAM3, JPT2, KLHL24, KRT13, KRT14,
KRT15, KRT19, KRT5, KRT6A, KRT7, LAMB3, LAMC1, LARP6, LPAR1, LRP10, LTBP2, MAGED2, MAL, MBNL2, MEOX2, MET, MFAP5, MICU1, MLF1, MMP7, MR1, MSLN, MT1X, MTCH1, MVP,
MYO6, MYOF, MZB1, NBL1, NBR1, NDRG1, NEBL, NEU1, NPC2, NUDT9, NUPR1, OGDHL, OPN3, OPTN, PCSK1N, PDGFD, PDZK1IP1, PERP, PGGHG, PIK3IP1, PINK1, PIP, PLAAT4, PLLP, PLS3,
PNRC1, PRODH, PSEN1, PSMB8, RAB13, RAB9A, RABGAP1L, RBM3, RBM34, RCAN1, RCBTB2, RELB, RGCC, RHOC, RNASE1, RRAS, RRAS2, S100A4, S100P, SAT1, SCEL, SCNN1A, SCPEP1, SDCBP, SEL1L3,
SERINC3, SFTPD, SIK1, SIRT3, SLAMF7, SLC1A1, SLPI, SRPX, ST6GALNAC2, STOM, STYXL1, SUPV3L1, SWAP70, TEX10, THBS4, TIMM17B, TM4SF1, TMBIM1, TMEM140, TMEM41B, TMEM59, TNFAIP3, TNFSF10, TOB1, TPPP3,
TPSAB1, TPSB2, TRIM29, TSC22D3, TSPAN1, TSPO, TUBA1A, TXNIP, UCHL1, VAT1, VNN1, VWF, WASHC3, WBP1L, WDR45, YPEL5, ZBED2, ZFP36
